Silenced gene: PPP4R3A
Species: Homo sapiens
Database: CM4AI KOLF21J CRISPRi Gene Perturbation Atlas, Harmonizome

Up-regulated genes (233):
ETV3L, SHISA8, PCCA, TSPAN1, CIMIP6, AGBL1, MPHOSPH6, UBC, OTP, ANO3, NANOGNB, DMAC2, SLC6A1, ENTHD1, SHBG, PCDHGA2, DHRS9, SH3BP5L, APOBEC4, IGFL3, DOK7, ASB10, WFDC1, MSX2, CBLIF,
CCDC163, PLK5, MOBP, ENTPD3, TMCO2, TUBG1, CYP3A43, RHBDD3, ANGPTL4, DNAH10, GSTT2, PCDHAC1, OVOL1, NLRP6, MARCHF2, ADRB2, FOXD1, SGCZ, GYS2, GLYATL1B, MFAP5, TRIM68, HIGD2B, BCO1, STAG3,
GMIP, CA13, ABCD2, NPY2R, ADGB, LYRM1, CACNG3, MUC6, MYZAP, ZNF648, TULP4, PAFAH1B3, PLPP4, SLC22A24, PCDHGB3, ROM1, EFCAB3, EDN3, LANCL3, MED17, NPIPB15, ARL14EPL, NBPF8, TMEM184A, AGT,
SDR9C7, CYP26C1, BTC, PRTN3, TERB2, SYNGR1, ZFP36, CD248, COLEC10, CDH10, TXNDC8, PADI3, RERGL, IL19, C11orf16, DNTT, DCHS2, TIGD3, HM13, HES2, HELT, LRRC66, KLF1, GC, FBXL8,
NRN1, SLC39A5, SPDYE2B, AOC3, GRIK1, ROPN1L, VSTM1, SGF29, TAF1L, SSTR5, SPNS3, KLHL6, PRSS55, HAP1, CILP2, ATP6V0D2, MAG, CYP2C19, GFI1, ABCC11, NKD2, PXDC1, HBM, PLCXD3, HTR6,
TGFB1, UBE2U, C1RL, ANKRD13A, TBC1D10C, TMEM31, TMEM229A, PBOV1, XK, NFS1, PLA2G4D, GNRHR, CHRNB3, LIPK, COX7A2, GRIN1, AMY1A, RASGRP2, TLR2, CD79A, CIMIP7, NME8, SLC12A6, ANKRD61, EREG,
FAM237A, HCRT, PTPN7, LOXHD1, SVOP, LGALS9, CST3, NPIPB9, CCR9, DMRTB1, TBC1D30, CHFR, SLC5A11, PRXL2A, TRPM2, IGSF10, SIM1, FETUB, SFXN3, SNX2, ORM2, RS1, TBC1D26, PSMA8, S100A5,
TEX48, TMEM121, BMP8A, ARGFX, IAPP, BMP5, OVGP1, CCDC152, MISP, TMEM154, CCN3, MUSK, WNT8B, CATIP, TYMP, CBX8, ZNF713, NFIL3, TSKS, TRIM66, SLC22A13, LCN12, OR51B5, KCNC2, LAMB3,
SCIMP, CRB2, TFPI, CASP4, POTEF, CSGALNACT1, CSAG2, LCNL1, MTMR11, MS4A15, FBXO22, ABCG4, LY96, ABCA6, RGPD4, TET3, TNFAIP3, ADPRHL1, COPZ2, GOLGA6L2, ALOXE3, SEPTIN4, NPAS4, LEMD2, C8G,
PITX3, ITIH6, CCDC15, CKM, MYO1G, RRAD, PARP3, ASIC1
